Gene set: CPC006 MCF7 6H-6-diazo-5-oxo-l-norleucine-40.0
Species: Homo sapiens
Database: Enrichr library LINCS L1000 Chem Pert
Set type: genes differentially expressed after treatment with a drug or compound
Resource: https://clue.io/

Up-regulated or higher (12):
- MIF (macrophage migration inhibitory factor)
- CAPG (capping actin protein, gelsolin like)
- NPAT (nuclear protein, coactivator of histone transcription)
- ALDH7A1 (aldehyde dehydrogenase 7 family member A1)
- NOX4 (NADPH oxidase 4)
- MTCL1 (microtubule crosslinking factor 1)
- ARHGAP28 (Rho GTPase activating protein 28)
- ENDOU (endonuclease, poly(U) specific)
- IQSEC3 (IQ motif and Sec7 domain ArfGEF 3)
- AHCYL2 (adenosylhomocysteinase like 2)
- HTR5A (5-hydroxytryptamine receptor 5A)
- MYCBP (MYC binding protein)

Down-regulated or lower (12):
CALCRL, CAV1, COL8A1, DPYD, DSCR4, GPX1, IDS, NR0B1, NR0B2, PRB1, PVRIG, SIKE1
